Gene list: BRD-K46056750_AZD-7762_HCC515_24_h_3.33_um
Species: Homo sapiens
Database: Harmonizome dataset LINCS L1000 CMAP Signatures of Differentially Expressed Genes for Small Molecules
Set type: small molecule perturbation
Association: gene-small molecule associations by differential expression of gene following small molecule perturbation
Measurement: gene expression by L1000 assay

Increased expression (121):
- 1060P11.3
- ALDH3B1 (aldehyde dehydrogenase 3 family member B1)
- AMACR (alpha-methylacyl-CoA racemase)
- APOD (apolipoprotein D)
- ARID4B (AT-rich interaction domain 4B)
- ASAH1 (N-acylsphingosine amidohydrolase 1)
- ASCL1 (achaete-scute family bHLH transcription factor 1)
- AUH (AU RNA binding methylglutaconyl-CoA hydratase)
- BAZ2B (bromodomain adjacent to zinc finger domain 2B)
- BBS1 (Bardet-Biedl syndrome 1)
- BCL3 (BCL3 transcription coactivator)
- BCL6 (BCL6 transcription repressor)
- C3 (complement C3)
- CAMLG (calcium modulating ligand)
- CAPN1 (calpain 1)
- CCNG2 (cyclin G2)
- CD44 (CD44 molecule (IN blood group))
- CD55 (CD55 molecule (Cromer blood group))
- CDKN1C (cyclin dependent kinase inhibitor 1C)
- CEBPD (CCAAT enhancer binding protein delta)
- CFB (complement factor B)
- CFD (complement factor D)
- CLPTM1 (CLPTM1 regulator of GABA type A receptor forward trafficking)
- COCH (cochlin)
- CORO1B (coronin 1B)
- CPD (carboxypeptidase D)
- CPS1 (carbamoyl-phosphate synthase 1)
- CST3 (cystatin C)
- CTSA (cathepsin A)
- CTSC (cathepsin C)
- CXCL5 (C-X-C motif chemokine ligand 5)
- DDIT3 (DNA damage inducible transcript 3)
- DDX3Y (DEAD-box helicase 3 Y-linked)
- DZIP3 (DAZ interacting zinc finger protein 3)
- EIF1AY (eukaryotic translation initiation factor 1A Y-linked)
- ENPEP (glutamyl aminopeptidase)
- ENPP2 (ectonucleotide pyrophosphatase/phosphodiesterase 2)
- ERGIC3 (ERGIC and golgi 3)
- EZH2 (enhancer of zeste 2 polycomb repressive complex 2 subunit)
- F13A1 (coagulation factor XIII A chain)
- FOS (Fos proto-oncogene, AP-1 transcription factor subunit)
- FOXO4 (forkhead box O4)
- FXYD2 (FXYD domain containing ion transport regulator 2)
- GABARAPL1 (GABA type A receptor associated protein like 1)
- GADD45B (growth arrest and DNA damage inducible beta)
- GNS (glucosamine (N-acetyl)-6-sulfatase)
- GOLGA8A (golgin A8 family member A)
- GOLGA8B (golgin A8 family member B)
- GOLGA8H (golgin A8 family member H)
- GRN (granulin precursor)
- GSDMB (gasdermin B)
- GSTK1 (glutathione S-transferase kappa 1)
- H2AC6 (H2A clustered histone 6)
- H2BC21 (H2B clustered histone 21)
- H2BC5 (H2B clustered histone 5)
- HCAR3 (hydroxycarboxylic acid receptor 3)
- HOXC6 (homeobox C6)
- HSD17B7 (hydroxysteroid 17-beta dehydrogenase 7)
- HTATIP2 (HIV-1 Tat interactive protein 2)
- IGBP1 (immunoglobulin binding protein 1)
- IQCK (IQ motif containing K)
- IRS2 (insulin receptor substrate 2)
- JUN (Jun proto-oncogene, AP-1 transcription factor subunit)
- KCNJ15 (potassium inwardly rectifying channel subfamily J member 15)
- KCNJ16 (potassium inwardly rectifying channel subfamily J member 16)
- KIF14 (kinesin family member 14)
- KLHL24 (kelch like family member 24)
- KYNU (kynureninase)
- LAMP1 (lysosome associated membrane protein 1)
- LAMP2 (lysosome associated membrane protein 2)
- LOC399491
- MAOA (monoamine oxidase A)
- MAP1LC3B (microtubule associated protein 1 light chain 3 beta)
- MUC1 (mucin 1, cell surface associated)
- N4BP2L2 (NEDD4 binding protein 2 like 2)
- NDUFV1 (NADH:ubiquinone oxidoreductase core subunit V1)
- NEAT1 (nuclear paraspeckle assembly transcript 1)
- NEU1 (neuraminidase 1)
- NFIL3 (nuclear factor, interleukin 3 regulated)
- NUSAP1 (nucleolar and spindle associated protein 1)
- OBSL1 (obscurin like cytoskeletal adaptor 1)
- OPN3 (opsin 3)
- PAN2 (poly(A) specific ribonuclease subunit PAN2)
- PARP6 (poly(ADP-ribose) polymerase family member 6)
- PBX1 (PBX homeobox 1)
- PDZK1 (PDZ domain containing 1)
- PDZK1IP1 (PDZK1 interacting protein 1)
- PILRB (paired immunoglobin like type 2 receptor beta)
- PKD1P1 (polycystin 1, transient receptor potential channel interacting pseudogene 1)
- PLEKHA5 (pleckstrin homology domain containing A5)
- PNISR (PNN interacting serine and arginine rich protein)
- PNRC1 (proline rich nuclear receptor coactivator 1)
- PROM1 (prominin 1)
- QPCT (glutaminyl-peptide cyclotransferase)
- RAD9A (RAD9 checkpoint clamp component A)
- RALGDS (ral guanine nucleotide dissociation stimulator)
- RARRES1 (retinoic acid receptor responder 1)
- RBBP6 (RB binding protein 6, ubiquitin ligase)
- RBM47 (RNA binding motif protein 47)
- RELB (RELB proto-oncogene, NF-kB subunit)
- RPS4Y1 (ribosomal protein S4 Y-linked 1)
- RSRP1 (arginine and serine rich protein 1)
- SAT1 (spermidine/spermine N1-acetyltransferase 1)
- SCNN1A (sodium channel epithelial 1 subunit alpha)
- SELENOP (selenoprotein P)
- SERPINA1 (serpin family A member 1)
- SGK1 (serum/glucocorticoid regulated kinase 1)
- SMPDL3A (sphingomyelin phosphodiesterase acid like 3A)
- SNHG32 (small nucleolar RNA host gene 32)
- SYF2 (SYF2 pre-mRNA splicing factor)
- TENT5A (terminal nucleotidyltransferase 5A)
- TFE3 (transcription factor binding to IGHM enhancer 3)
- TM7SF2 (transmembrane 7 superfamily member 2)
- TMEM176B (transmembrane protein 176B)
- TPP1 (tripeptidyl peptidase 1)
- TUG1 (taurine up-regulated 1)
- TXNIP (thioredoxin interacting protein)
- VCAN (versican)
- VDAC1 (voltage dependent anion channel 1)
- XBP1 (X-box binding protein 1)
- ZNF91 (zinc finger protein 91)

Decreased expression (101):
- ABCE1 (ATP binding cassette subfamily E member 1)
- ACOX2 (acyl-CoA oxidase 2)
- ALDH1A3 (aldehyde dehydrogenase 1 family member A3)
- ANKRD1 (ankyrin repeat domain 1)
- ANXA1 (annexin A1)
- ARL4C (ARF like GTPase 4C)
- C1QBP (complement C1q binding protein)
- CALD1 (caldesmon 1)
- CARD10 (caspase recruitment domain family member 10)
- CCL2 (C-C motif chemokine ligand 2)
- CCNA2 (cyclin A2)
- CCND1 (cyclin D1)
- CCNF (cyclin F)
- CD58 (CD58 molecule)
- CDK2 (cyclin dependent kinase 2)
- CNN3 (calponin 3)
- COL5A1 (collagen type V alpha 1 chain)
- CPOX (coproporphyrinogen oxidase)
- CXCL1 (C-X-C motif chemokine ligand 1)
- CXCL2 (C-X-C motif chemokine ligand 2)
- DKK1 (dickkopf Wnt signaling pathway inhibitor 1)
- DNAJC9 (DnaJ heat shock protein family (Hsp40) member C9)
- DOK5 (docking protein 5)
- DPYSL2 (dihydropyrimidinase like 2)
- DUSP4 (dual specificity phosphatase 4)
- DUSP6 (dual specificity phosphatase 6)
- EIF4E (eukaryotic translation initiation factor 4E)
- EIF5A (eukaryotic translation initiation factor 5A)
- EMP1 (epithelial membrane protein 1)
- ENC1 (ectodermal-neural cortex 1)
- ENO2 (enolase 2)
- EPHA2 (EPH receptor A2)
- EPHB2 (EPH receptor B2)
- F2RL1 (F2R like trypsin receptor 1)
- FABP5 (fatty acid binding protein 5)
- FGFR3 (fibroblast growth factor receptor 3)
- FKBP1A (FKBP prolyl isomerase 1A)
- FOSL1 (FOS like 1, AP-1 transcription factor subunit)
- FXYD5 (FXYD domain containing ion transport regulator 5)
- GAL (galanin and GMAP prepropeptide)
- GATA6 (GATA binding protein 6)
- GCLM (glutamate-cysteine ligase modifier subunit)
- GPER1 (G protein-coupled estrogen receptor 1)
- GPRC5A (G protein-coupled receptor class C group 5 member A)
- HAPLN1 (hyaluronan and proteoglycan link protein 1)
- HEBP1 (heme binding protein 1)
- HEPH (hephaestin)
- HES1 (hes family bHLH transcription factor 1)
- HSPA8 (heat shock protein family A (Hsp70) member 8)
- IGFBP3 (insulin like growth factor binding protein 3)
- IL33R (interleukin 33 receptor)
- IQGAP1 (IQ motif containing GTPase activating protein 1)
- ITGA6 (integrin subunit alpha 6)
- ITM2A (integral membrane protein 2A)
- JAG1 (jagged canonical Notch ligand 1)
- KCTD12 (potassium channel tetramerization domain containing 12)
- KRT13 (keratin 13)
- KRT15 (keratin 15)
- MCM6 (minichromosome maintenance complex component 6)
- ME2 (malic enzyme 2)
- MELK (maternal embryonic leucine zipper kinase)
- MMP12 (matrix metallopeptidase 12)
- MPZL2 (myelin protein zero like 2)
- MX1 (MX dynamin like GTPase 1)
- MYC (MYC proto-oncogene, bHLH transcription factor)
- NES (nestin)
- NOLC1 (nucleolar and coiled-body phosphoprotein 1)
- NREP (neuronal regeneration related protein)
- NT5E (5'-nucleotidase ecto)
- PAICS (phosphoribosylaminoimidazole carboxylase and phosphoribosylaminoimidazolesuccinocarboxamide synthase)
- PHLDA2 (pleckstrin homology like domain family A member 2)
- PLA2G2A (phospholipase A2 group IIA)
- PLAT (plasminogen activator, tissue type)
- PLOD2 (procollagen-lysine,2-oxoglutarate 5-dioxygenase 2)
- PMP22 (peripheral myelin protein 22)
- POLE2 (DNA polymerase epsilon 2, accessory subunit)
- PPP1R3C (protein phosphatase 1 regulatory subunit 3C)
- PSD3 (pleckstrin and Sec7 domain containing 3)
- PSPH (phosphoserine phosphatase)
- RAI14 (retinoic acid induced 14)
- RGS4 (regulator of G protein signaling 4)
- RRM2 (ribonucleotide reductase regulatory subunit M2)
- RRS1 (regulator of ribosome synthesis 1)
- SEMA3C (semaphorin 3C)
- SFN (stratifin)
- SIK1 (salt inducible kinase 1)
- SLC2A1 (solute carrier family 2 member 1)
- SLC35F2 (solute carrier family 35 member F2)
- SPRR3 (small proline rich protein 3)
- TBL1XR1 (TBL1X/Y related 1)
- TFRC (transferrin receptor)
- TGFBR2 (transforming growth factor beta receptor 2)
- THBS1 (thrombospondin 1)
- TLCD3A (TLC domain containing 3A)
- TM4SF1 (transmembrane 4 L six family member 1)
- TMEM109 (transmembrane protein 109)
- TMEM97 (transmembrane protein 97)
- TPM1 (tropomyosin 1)
- TRIB2 (tribbles pseudokinase 2)
- TUBB6 (tubulin beta 6 class V)
- UXS1 (UDP-glucuronate decarboxylase 1)
